Organism: Homo sapiens
Source: Harmonizome dataset CMAP Signatures of Differentially Expressed Genes for Small Molecules
Set type: small molecule perturbation
Association: gene-small molecule associations by differential expression of gene following small molecule perturbation
Measurement: gene expression by microarray

Increased expression (100):
- AHNAK (AHNAK nucleoprotein)
- ALPK1 (alpha kinase 1)
- ARFGEF2 (ARF guanine nucleotide exchange factor 2)
- ARHGDIA (Rho GDP dissociation inhibitor alpha)
- ARIH2 (ariadne RBR E3 ubiquitin protein ligase 2)
- BAIAP2 (BAR/IMD domain containing adaptor protein 2)
- BTN2A1 (butyrophilin subfamily 2 member A1)
- C22orf46P (chromosome 22 open reading frame 46, pseudogene)
- CALD1 (caldesmon 1)
- CALM1 (calmodulin 1)
- CCDC93 (CCC complex scaffolding subunit CCDC93)
- CDK3 (cyclin dependent kinase 3)
- CDKN1C (cyclin dependent kinase inhibitor 1C)
- CDV3 (CDV3 homolog)
- CEBPD (CCAAT enhancer binding protein delta)
- CEP164 (centrosomal protein 164)
- CFLAR (CASP8 and FADD like apoptosis regulator)
- CHST8 (carbohydrate sulfotransferase 8)
- CITED2 (Cbp/p300 interacting transactivator with ED-rich tail 2)
- CLN5 (CLN5 lysosomal BMP synthase)
- CNOT4 (CCR4-NOT transcription complex subunit 4)
- CPSF6 (cleavage and polyadenylation specific factor 6)
- CXCL3 (C-X-C motif chemokine ligand 3)
- CYP2C9 (cytochrome P450 family 2 subfamily C member 9)
- DNAAF11 (dynein axonemal assembly factor 11)
- DZIP3 (DAZ interacting zinc finger protein 3)
- EIF3M (eukaryotic translation initiation factor 3 subunit M)
- ERN2 (endoplasmic reticulum to nucleus signaling 2)
- ERP44 (endoplasmic reticulum protein 44)
- FAM149B1 (family with sequence similarity 149 member B1)
- FAXDC2 (fatty acid hydroxylase domain containing 2)
- FHL1 (four and a half LIM domains 1)
- FUBP1 (far upstream element binding protein 1)
- GAREM1 (GRB2 associated regulator of MAPK1 subtype 1)
- GDF5 (growth differentiation factor 5)
- H4C4 (H4 clustered histone 4)
- HSF1 (heat shock transcription factor 1)
- IL11RA (interleukin 11 receptor subunit alpha)
- IL1RAP (interleukin 1 receptor accessory protein)
- JAK2 (Janus kinase 2)
- KHSRP (KH-type splicing regulatory protein)
- KLF12 (KLF transcription factor 12)
- KMT5A (lysine methyltransferase 5A)
- LDB1 (LIM domain binding 1)
- LMNA (lamin A/C)
- LOC81691
- LPAR6 (lysophosphatidic acid receptor 6)
- MAP3K5 (mitogen-activated protein kinase kinase kinase 5)
- MED18 (mediator complex subunit 18)
- MED20 (mediator complex subunit 20)
- MET (MET proto-oncogene, receptor tyrosine kinase)
- MFN2 (mitofusin 2)
- MOCS3 (molybdenum cofactor synthesis 3)
- MPDU1 (mannose-P-dolichol utilization defect 1)
- MTCP1 (mature T cell proliferation 1)
- NEK1 (NIMA related kinase 1)
- NFX1 (nuclear transcription factor, X-box binding 1)
- OSGEPL1 (O-sialoglycoprotein endopeptidase like 1)
- OSMR (oncostatin M receptor)
- PARP3 (poly(ADP-ribose) polymerase family member 3)
- PCDHGA8 (protocadherin gamma subfamily A, 8)
- PDAP1 (PDGFA associated protein 1)
- PDE4A (phosphodiesterase 4A)
- PDGFA (platelet derived growth factor subunit A)
- PHF7 (PHD finger protein 7)
- PIP5K1A (phosphatidylinositol-4-phosphate 5-kinase type 1 alpha)
- PPP2R5B (protein phosphatase 2 regulatory subunit B'beta)
- PTPRU (protein tyrosine phosphatase receptor type U)
- QKI (QKI, KH domain containing RNA binding)
- RAB23 (RAB23, member RAS oncogene family)
- RERE (arginine-glutamic acid dipeptide repeats)
- RIMS2 (regulating synaptic membrane exocytosis 2)
- RNF126P1 (ring finger protein 126 pseudogene 1)
- RNF39 (ring finger protein 39)
- RTL10 (retrotransposon Gag like 10)
- SCARA3 (scavenger receptor class A member 3)
- SCN1B (sodium voltage-gated channel beta subunit 1)
- SCRN3 (secernin 3)
- SERGEF (secretion regulating guanine nucleotide exchange factor)
- SKAP1 (src kinase associated phosphoprotein 1)
- SLC24A1 (solute carrier family 24 member 1)
- SLC9D1 (solute carrier family 9 member D1)
- SOD2 (superoxide dismutase 2)
- SPIDR (scaffold protein involved in DNA repair)
- SSH3 (slingshot protein phosphatase 3)
- STOML1 (stomatin like 1)
- STS (steroid sulfatase)
- STX6 (syntaxin 6)
- TCTN2 (tectonic family member 2)
- TFCP2 (transcription factor CP2)
- TMEM8B (transmembrane protein 8B)
- TRIM2 (tripartite motif containing 2)
- TSPAN9 (tetraspanin 9)
- USP6 (ubiquitin specific peptidase 6)
- VPS13B (vacuolar protein sorting 13 homolog B)
- YIPF5 (Yip1 domain family member 5)
- ZFP36L2 (ZFP36 like 2 zinc finger CCCH-type)
- ZNF318 (zinc finger protein 318)
- ZNF41 (zinc finger protein 41)
- ZNF552 (zinc finger protein 552)

Decreased expression (97):
ACADSB, ACVR2B, AMDHD2, ANKFY1, ANXA2P3, ASIC3, B3GALT4, BMP4, CBX8, CD5, CDIP1, CENPO, CLEC4E, CLUHP3, CNTFR, CRISPLD2, CWF19L1, CYSLTR2, DDN, DISC1, DNMT3A, DOCK1, DPY19L1P1, DUSP9, DYNC2H1,
ERF, FFAR3, GJC1, GMEB1, GNAZ, GOLGA2P5, HDHD3, HOMER2, HOXC8, HSD17B8, IFIT2, IFNAR1, IPO8, IQCC, KCNJ12, KCNS3, KRT86, LHX6, MACIR, MAGI1, MAST3, MBTPS2, MFGE8, MFHAS1, MORN1,
MX1, NOL12, ONECUT2, PCDHA9, PCDHB13, PEG3, PGP, PGPEP1, PIK3R2, PLA2G15, PLA2G2A, PPP4R3B, PRICKLE3, PROC, PROSER1, PRSS53, QPCTL, RAB36, RABL6, RNF170, SAG, SECISBP2, SLC2A8, SLC35F6, SLC66A1,
SLITRK5, SPRYD7, SSBP3, SULT2B1, SYNGR3, TASP1, TCF7L1, TINAGL1, TNFSF12, TNS2, TSNAXIP1, TTF2, TUBA3C, URGCP, USP27X, VPS33A, VSIG10, ZKSCAN8, ZNF408, ZNF446, ZNF749, ZNF778

Set: IC-86621-7518
